LJP007 A375 24H-GSK-1059615-0.12
Homo sapiens, Enrichr library LINCS L1000 Chem Pert

Set type: genes differentially expressed after treatment with a drug or compound
Resource: https://clue.io/

Up-regulated or higher (70):
- ADH5 (alcohol dehydrogenase 5 (class III), chi polypeptide)
- AHNAK2 (AHNAK nucleoprotein 2)
- ALDOA (aldolase, fructose-bisphosphate A)
- ASS1 (argininosuccinate synthase 1)
- BBLN (bublin coiled coil protein)
- BDKRB2 (bradykinin receptor B2)
- BEX1 (brain expressed X-linked 1)
- CA12 (carbonic anhydrase 12)
- CAMK2N1 (calcium/calmodulin dependent protein kinase II inhibitor 1)
- CD59 (CD59 molecule (CD59 blood group))
- CFB (complement factor B)
- CHAC1 (ChaC glutathione specific gamma-glutamylcyclotransferase 1)
- CLCA2 (chloride channel accessory 2)
- CRABP2 (cellular retinoic acid binding protein 2)
- CRELD2 (CRELD disulfide isomerase 2)
- DCN (decorin)
- DHCR24 (24-dehydrocholesterol reductase)
- DKK3 (dickkopf Wnt signaling pathway inhibitor 3)
- EREG (epiregulin)
- ETS2 (ETS proto-oncogene 2, transcription factor)
- FBLN1 (fibulin 1)
- FGG (fibrinogen gamma chain)
- GBP2 (guanylate binding protein 2)
- GREM1 (gremlin 1, DAN family BMP antagonist)
- GSTA4 (glutathione S-transferase alpha 4)
- IDH2 (isocitrate dehydrogenase (NADP(+)) 2)
- LDLR (low density lipoprotein receptor)
- LDOC1 (LDOC1 regulator of NFKB signaling)
- LTBP1 (latent transforming growth factor beta binding protein 1)
- LYPD1 (LY6/PLAUR domain containing 1)
- MCTP1 (multiple C2 and transmembrane domain containing 1)
- MDK (midkine)
- MXRA5 (matrix remodeling associated 5)
- NEB (nebulin)
- NIPSNAP1 (nipsnap homolog 1)
- NPEPL1 (aminopeptidase like 1)
- NREP (neuronal regeneration related protein)
- NT5E (5'-nucleotidase ecto)
- PBX1 (PBX homeobox 1)
- PDCD4 (programmed cell death 4)
- PERP (p53 apoptosis effector related to PMP22)
- PLCB1 (phospholipase C beta 1)
- PPL (periplakin)
- PRAF2 (PRA1 domain family member 2)
- PRKCI (protein kinase C iota)
- RND3 (Rho family GTPase 3)
- SCGB2A1 (secretoglobin family 2A member 1)
- SELENBP1 (selenium binding protein 1)
- SELENOP (selenoprotein P)
- SEMA3F (semaphorin 3F)
- SERPINB3 (serpin family B member 3)
- SERPINB4 (serpin family B member 4)
- SFN (stratifin)
- SLC35E2B (solute carrier family 35 member E2B)
- SMAD3 (SMAD family member 3)
- SMPDL3A (sphingomyelin phosphodiesterase acid like 3A)
- SPINK5 (serine peptidase inhibitor Kazal type 5)
- SSBP2 (single stranded DNA binding protein 2)
- SSPN (sarcospan)
- STON1 (stonin 1)
- SULF1 (sulfatase 1)
- SYNM (synemin)
- TCEAL4 (transcription elongation factor A like 4)
- TMEM45A (transmembrane protein 45A)
- TMOD1 (tropomodulin 1)
- TPBG (trophoblast glycoprotein)
- TPM2 (tropomyosin 2)
- TST (thiosulfate sulfurtransferase)
- TTC3 (tetratricopeptide repeat domain 3)
- YPEL5 (yippee like 5)

Down-regulated or lower (46):
ABCG2, ACTN1, AK4, ANXA3, C7, CADM1, CDC25A, DDX39A, DMTF1, EDNRB, EFEMP1, EPHA3, EZR, FABP6, FOLR1, FXYD6, GALNT14, GRWD1, HMOX1, HOXC6, HSPB8, IGFBP7, KCTD12, LRRC59, LYZ,
MCAM, MMP9, MOK, NEFL, OSBPL10, PFKFB3, PLOD2, PTGDS, PTGER3, RARRES1, RGS13, RGS2, RNH1, RPS6KA1, S100A10, SLC7A5, TMEM100, TNPO1, TSPAN13, VCAM1, ZFP36L1
